Organism: Homo sapiens
Source: Enrichr library L1000 Kinase and GPCR Perturbations
Set type: genes differentially expressed after knockdown, knockout, mutation or overexpression of the named gene
Resource: https://clue.io/

Up-regulated or higher (300):
FOXO4, SP3P, CPS1-IT1, MGAT3, TAS2R14, HFE, UNKL, OR2W1, SOX4, PDIA2, DCAF13, KLHL9, IFNA2, PDZD7, B4GALT1, NEU2, NOC4L, UBC, TIGD6, PRX, PYY, NHLH1, TAAR5, ONECUT1, IFNA1,
HCG4B, KDM5C, CYP2R1, LAMP2, KCNMB3, KLF17P1, PTMS, USP49, SP1, SLC35E2B, MYRF, DELEC1, EIF2B5, KSR1, GALT, PIN1P1, TAFAZZIN, MT1G, GRIN2C, F2RL3, PIP4K2B, HNRNPA3P1, KIAA1654, PRY, POU3F4,
CFAP68, FAM66D, PHLDA2, MAP1S, SLC35A1, SLC2A10, PTGDR2, DDX43, CYP2A7P1, GFER, VHL, CRB1, CDK5, PDHX, GTF3C3, RPL37A, CHMP5, CHRNB3, IFNA5, SCN2B, PCDHA10, LOC100130741, MTHFSD, SAFB2, RGS14,
PCDHA2, KCNQ4, ABCA7, VDAC1, TP53I11, GPR6, ZNF32, RPS14, RBMXL2, NCKIPSD, PCDHA3, UBAP1, CDK3, PPARD, PRKCD, SYNGR1, GJA9, OMP, OR2B2, AVPR1A, TRIM17, POMT2, KCND1, SPACA1, ELAC1,
RBPJL, DNAJC28, REST, HR44, MKRN7P, WSCD2, CYP2U1, MAP1A, EPB41L4A, FBXW10B, NSUN7, NECAB2, CRYGD, DGCR6L, CCDC144A, C1orf159, FBXO4, RBM6, NFKB2, TUBA1B, OSBPL7, MAPK11, HRH4, DKFZP434C153, MPL,
MTOR, DMAC2, P2RX2, HRH3, CRYGB, PPIAL4A, H2AC4, ZFTRAF1, PIK3R4, IMPG1, GABRR2, RHOF, H2AC18, PCDHGA11, PRDM12, LRRC75B, NGB, RNF31, MYBPC3, PAOX, GRIA4, ATP2B3, HSD17B8, POFUT2, FUT7,
OR7E87P, ASB4, SARDH, MTNAP1, TAOK2, CCDC57, NPAS3, TBC1D2B, SPEF1, FCGR1A, MYL9, PCDH11X, VPS53, DLD, CD1E, LY6G5C, BTBD7, ANKMY1, PPEF2, STAMBPL1, NCR2, ACTR8, KRTAP1-1, RNF17, SCAND2P,
GATA1, PPP6R2, HRH1, ANKRD26, RFX3, CARD10, DISC1, FAM182B, LOC100287483, MIR622, OR7C1, CDK5R2, PROP1, THPO, SLC6A6, TAS2R10, CFAP43, GIP, OR1E1, NPR3, GLI2, MGAT5, PAX3, ZNF157, KRT34,
AGBL3, AVPR2, PHF7, ZC3H3, ABCD4, VWA7, TP53BP1, CTC1, TRMO, RBM17, MAPK4, CFAP70, MMP26, B4GALT7, CRYBG2, LRCH4, POLRMT, PRDM9, CDKN2D, VCPIP1, RPS16, LCOR, GPR137, RRS1, SFRP5,
NOX3, AVP, SLC25A44, H3C10, CKS2, TGM5, SLC8B1, POLG, NTRK2, BMX, USP22, ZNF80, HEMK1, SLC12A4, F5, ABCC8, IRF2, SLCO1A2, SCNN1D, KRTAP4-7, PFKFB2, ASIC3, PIGL, CCT8L2, RC3H2,
TTC21B, RAB9BP1, ZPR1P1, CA7, DRD1, SYT2, NEURL1, FMO6P, PTGIR, LAMA1, KIFC3, MAG, RBM12B-AS1, PDE6C, MROH9, TRIM3, NPVF, PSMD5, SLC6A11, GTPBP10, TRGV5, ASMTL-AS1, HES1, GFOD3P, PDX1,
CYLC1, IRGC, FRMD1, IFNA4, INSL5, POM121L2, GSTT4, ADAMTS20, PAPOLB, GP5, MOXD1, ARL4D, GPR173, MAPK8IP2, CHRNA4, LRP2BP, OR2F2, IL23A, SHPK, TMEM143, CAPN11, CFB, ZNF550, GABRD, HNF1A

Down-regulated or lower (300):
MCM3AP-AS1 IL36R GDAP1L1 SCIN PLIN3 NELFB KRT38 TBC1D29P ESRRG RAB35 CCR4 POLE COX10 IGHG1 SERBP1 ZNF221 TRAK2 SAGE1 PLEKHH3 TINF2 GLYR1 GLE1 DDX28 HS3ST3A1 PTCD1
TM9SF3 XRCC6 PKMYT1 LRRC40 GFRA2 SOS2 ERC2-IT1 FN3KRP DUSP3 KCNH1 NRP2 RNGTT PRMT2 LY6G6E TAS2R3 AMELY ERCC1 OR12D2 DUSP21 TUB CNGB1 RPL3 NR1H2 ADM2 GTF3A
MID2 SYNE1 ST8SIA2 EPM2A YY2 AMOT KCNV1 TMEM97 ERGIC2 RPL7A GRIP1 SPAM1 C1orf105 RPL23A SCMH1 LINC01558 PEX5L NPAT RASSF8 SCCPDH SHISAL1 HIC1 WRNIP1 ABI2 ZNF343
ATG12 ZNF821 NEMP1 CDC42 NR5A1 ZNF695 PPP5C MAN1A2 C1orf35 KIRREL1 SNX29 PON3 CHD4 B4GALT6 OR1A1 IL1RAPL2 CDKL2 GABRQ ASNS CNTN5 TYW1 CLCNKB PLOD3 RUBCN ZNF814
CCDC88C TDRD3 EMILIN2 ZNF771 C22orf46P CNGB3 DMTF1 KCNAB3 ENOPH1 ELOVL2 TXN2 FGF23 DDR1-DT RPS18 RPA1 ZBED4 TBL1Y HIRIP3 NENF KRT19 TDRD7 FRMD8 ZNF473 MTPAP BRF1
PDPR NPPC SPRED2 EPYC MTNR1B ELK4 PPEF1 PPP2R1A NUP98 CEP41 ZNF10 VPS54 LRRC41 RRP1B TMEM209 GPR135 FAM224A BRD7P3 TIMP1 KEAP1 RPS24 OR7E47P ZNF34 VRK3 CISD1
COQ6 LRRC37BP1 LIMK1 HOXC8 HSPBP1 IAPP EFCAB14 TRPM3 LATS1 JADE2 DEDD HTR2A TAF6L MYO7B ZNF324B SPR H2AZ1 ASH1L ALDOA MRPS2 PCDH11Y HSPD1 SNX13 CENPT PTGER3
ZNF407 OAZ1 ERC1 POLR2C GRM8 PLD3 P4HA2 EVX1 IQCB1 UNC93A GPR21 HNRNPH3 DAGLA KLK14 ZNF484 ANKS1B AFDN-DT OSBP TMEM50A FKRP UNC45A POU3F3 CHRNE HOXC11 SYF2
LOC51145 DIO3 GFRA1 DCSTAMP VAC14 LBX1 METTL5 RPS20 TP73 ADAM2 ASB13 GJC1 RNH1 CHD7 FOXM1 GPATCH4 KCNC3 LRIT1 RHPN1-AS1 TNIK KPNA1 SMAD4 RGS6 PRKAA2 IKZF3
OR7C2 CSK TUBGCP4 NAA38 OPRK1 SLC5A4 RPS27 GRIN2B CHD2 MYCNOS UFC1 ADAM30 AGGF1 RPLP0 CDCA3 E2F1 ILF3 PTMA KRT37 SOX2 CHST3 PPM1A RPS3 CD4 ACHE
SLC39A2 NRG2 PSMD7 HSD17B10 OSM PAX5 IL18BP PHLPP2 GAB2 CHRNA6 ALKBH4 HNRNPD RTF2 R3HDM1 FAM76A RCHY1 MTMR10 UFM1 MIA2 SLC25A12 PPP1R37 LOC257152 MASP1 TRIM10 CABP5
GNAS FKBP4 DEPDC1 PIBF1 KIR3DX1 PRKG1 ZNF385D ARHGAP17 LILRB1 ELAC2 AQP7 DMAC2L MCOLN3 NUDT3 PRPF31 PPP6R1 SPAG7 BORCS8 NPY2R KIF2C ST3GAL2 NUDT7 MEPE CTNNBL1 ZNF710

Gene set: NR1H2 knockdown 96h PC3
